A549 PIRARUBICIN 10NM 24H
Homo sapiens, Enrichr library Sciplex Drug Perturbation Signatures 2025

Set type: genes differentially expressed after treatment with a drug or compound
Resource: https://jaspar.elixir.no/

Up-regulated or higher (500):
TAF15, HMGXB4, CHD3, EXOSC1, SETD1B, CMBL, CACYBP, COTL1, PAPPA, ARHGDIA, KARS1, CDC27, KLHDC10, CCDC14, RSRC1, VOPP1, RNF103-CHMP3, MYL6, INTS10, ROCK2, HGSNAT, VCAN, ZNF609, RPL7A, SND1,
ANXA4, MYLK, CNTN1, GAPDH, NUP62, PFKFB3, CEP192, PARP1, ATRX, DOCK9, TBC1D5, TNPO3, MRPS35, VDAC1, PRRC2B, FTL, CCT7, SAFB, CCT3, MGAT5, DYNC1LI2, CBL, IGF2BP1, XPO6, FBXL20,
UBR4, EEF2, PRKAR2A, SCFD2, STX8, ELF3, MTUS1, BRD9, ENOX2, HPS1, REXO2, TCF20, AKT3, RSPO3, PDE10A, SMC4, CEP112, HKDC1, SCD, NUP155, RHOBTB1, HNRNPH1, CCNI, PRNP, RBM25,
SHTN1, CLU, ZNF24, METTL8, DCAKD, CLIC1, EXOC4, MYOF, IQGAP2, RPL19, ANKRD28, FBXO22, ABHD3, AQR, CELSR1, JAK1, DNAJB1, MAML3, HIVEP1, EDRF1, TXNRD1, SSR2, CDH2, NPM1, SIN3A,
CALD1, TPM3, DYNC1H1, MAP7D3, PLEKHA6, S100A6, DHX37, NAALADL2, SET, ANXA2, VPS13D, DMXL2, SBNO1, TFRC, FMNL1, TPI1, PHYKPL, SPPL2A, PFN1, SNX1, CLTC, KIF3B, RPS8, GPR135, FLNA,
ETV6, FAM91A1, PQBP1, LGALS1, PCMTD1, CCT2, BICD2, MSH3, ERC2, RPS6, PDE3A, MYO10, SFSWAP, TM9SF4, LARGE1, DNAJC6, RBBP7, HSPA12A, GNG5, LIX1L, LMF1, ELOF1, NAMPT, NOP56, DSCAM,
ABCC2, TASOR2, HERC4, MVP, RUFY1, BICC1, SPTBN1, L2HGDH, ALCAM, CST1, CTNNA1, NR2C2, ARHGAP32, MRPL13, HSPBP1, MSI2, PBK, TTC1, ACYP2, DOCK10, BZW1, KRT8, TMEM51, UCK2, EHBP1,
LRRC23, EIF3I, PMS2, KDSR, CAPN2, RBM47, CTSB, PLEKHG2, EEF1A1, PUM2, RPL38, TBCK, RBPMS, DPP8, AKR1C2, PGK1, PCDH9, KIF13A, HMGCR, COX7A2, TGOLN2, SSRP1, AGPAT3, KRI1, NCAPD3,
COL18A1, DDX3X, CEACAM6, AK1, RPLP0, KRT7, ATXN1, TSPAN14, NEMF, CCDC47, AAK1, AP1S3, CCDC125, ZNF260, PCYOX1, GRIN2B, NBDY, NCOA2, NAT8, PPP1R12A, SLC38A1, RAPGEF1, GTF3C1, DLG1, RFX7,
DENND5B, TBC1D22A, SGCD, ZC3H7A, ANO10, UHMK1, WTAP, CCNY, CA12, AGR2, MYO1E, KRT81, WNT7B, CCDC34, EGLN1, ASXL2, PHF20, FKBP15, SFXN4, DHX9, NR3C1, AKAP13, MARK2, PTPN12, ITGB1,
DNMBP, SH3D19, ITFG1, FKBP3, RAB11FIP1, TGFBRAP1, HNF1B, G6PC3, PPP4R3B, PDIA6, SMIM14, COX5B, FBXO46, C1QBP, CEMIP2, ADD1, TLN2, TRA2B, MESD, PARD3, GLB1, SH3RF1, LIMD1, PIP4K2A, NME1,
APRT, YWHAB, EYA4, ZNF251, AHNAK, HMGN1, GRAMD1A, TAPT1, DAGLB, ATF7IP, HECTD1, GPX2, TRIM28, GJD3, XBP1, GOLM2, MAP4, ZFR, ZNF623, VMP1, KANSL1, MLEC, ACVR1, RNASEH1, RNASE3,
HMGB1, USP34, ARFGEF2, SMAD3, TEAD1, RPS9, ACLY, PLSCR1, SLTM, PRP4K, SLC35B4, PRKCA, MRRF, MRTFA, RBBP6, RHOF, ENO1, SNAPC3, GALNT10, CLIP1, SLC39A1, STMN1, CHURC1, UBC, MBNL1,
ALDH3A2, ZNFX1, FRAS1, MAP3K21, PKM, PALB2, MOK, ARB2A, MISP, SDCCAG8, KIAA0825, VRK2, TRPM7, FEZ2, WWC1, CHLSN, GLS2, RXRA, TGFB2, HACD2, DIAPH1, MORC4, EIF4E, TBC1D15, PDE4B,
STXBP5, PRCC, CDK6, PNKP, NPAS2, EVL, SOX4, POLR2A, KIF23, YES1, KMT2C, FSTL3, CPNE4, ALDH3B1, ASCC3, PARPBP, IGSF11, PLS3, HAS2, PIKFYVE, ASCC1, TM9SF3, UBE2H, CSTPP1, SPNS1,
PUM3, PRKCE, STRBP, CAVIN1, SGMS1, BICD1, BPTF, MTHFD1, TRIM38, STAMBPL1, GPATCH2, ZCCHC10, CYRIB, DUSP5, RNF111, SYNE2, MGST1, MTCL2, PRKRIP1, MRTFB, DPYSL2, WDFY3, CREBZF, RPL31, ACTG1,
ADAR, DKK1, ARPC1B, TUBA1A, SLC19A1, AFG2A, FUS, ATG14, RPL30, SYNGR2, UBL4A, SLC7A11, RPLP1, RALGAPA1, IFT81, DNAJC22, MTLN, KRT18, PRKCH, PTP4A2, PHF2, SCMH1, ATG7, LAMP2, RAD23B,
TASP1, SESTD1, PDS5B, SPATS2, KGD4, DSPP, SUFU, CRADD, NCOR2, TSEN2, VGLL4, CAMKMT, UBASH3B, METTL2B, SLC35F3, HSP90B1, DDB2, GPATCH4, AP1M2, JADE1, PDSS2, HP1BP3, SNRNP200, TMEM230, THOC2,
SCARB1, FBXW7, XPR1, RPL37A, FAM193A, ITGA3, RMND5A, LOC112694756, AHNAK2, ZNRF3, GINM1, ACACA, DDAH1, SNRPB, PPP6R1, GSTP1, ZMYND8, EIF4G1, MRPS18B, SLC1A5, GLIS3, CARHSP1, ASPH, KLF10, KIF13B,
AKR1C3, ANKLE2, BCL2L13, LGALS3BP, MYH10, SRPK1, SERPINE1, RAP1GDS1, PSEN1, OTUB1, DDX46, ALDH3A1, SDK2, RNF19A, TRIP11, CYB5B, SLC30A5, ATRN, RAB3IP, DGLUCY, VPS35, NOL4L, ZFAND6, CSDE1, WDR59

Down-regulated or lower (500):
WWTR1, CHCHD2, DOCK5, THOC7, LRRK2, SEMA4B, EFNA5, SETD2, PNISR, SLC2A13, LDLRAD3, ST3GAL5, COPA, DDX56, MEGF9, FAR1, EIF4G3, ETFA, AK4, TLK1, TPR, COG5, H4C3, PCNX2, PLCB1,
SMC5, RALGAPA2, SPAG9, ANKRD17, TM4SF20, CYP20A1, SMYD2, YWHAZ, ANKS1A, CNNM1, ANK3, EXOC6B, TCF7L2, EYA3, TTC3, SWAP70, COPS3, ABTB2, PLEKHH2, NTN4, FAF1, AFAP1, TULP3, PRKAA1, RC3H1,
MBTD1, ITGAV, P4HB, RDX, RIOK3, MAP3K14, MDM2, APPL2, FANCI, LPIN2, DCTPP1, SLC4A7, MYO5A, TGIF1, IDH1, SLC25A2, PIGU, PPP3CA, PTPN6, EXT1, PPP1R9A, CADM2, OGDH, SPOP, PTCD3,
KPNA6, NOP58, ABHD12, BMPR1B, RAB2A, NOSTRIN, OSBPL3, THSD4, EIF3A, ITPR2, NBEA, MED29, FBXO17, ANAPC5, DHTKD1, VPS13B, SVIL, NEDD4, CBFB, ZMYM2, KAT6A, GPCPD1, PHC3, CRLF3, FTO,
VWA8, TFPI, UBE2G1, LRMDA, RUSC2, COMMD1, CAPZB, MED13L, OXSR1, ERRFI1, EPC1, NCOA1, CCNT1, ETF1, LIMK1, VPS13C, TNRC6B, SUMF2, TNFRSF10B, TNPO1, SPATS2L, FAM107B, MTHFD1L, UBE2B, EIF1,
CHPT1, ZC3H3, KLHL5, SERINC5, RASA2, FBXO11, USP6NL, EPB41L1, BBX, GPC6, CHST11, CNTNAP3, SMARCC1, SUGP2, FGB, CHD4, GNG12, IDE, TRIO, RNF145, CREB3L2, PRKDC, KMT2A, HDLBP, GNAI1,
CNNM2, CDK13, SERGEF, PDIA5, CHD6, FNDC3B, RORA, MTERF4, TRA2A, DHX57, SYNJ2, PTK2, FYCO1, ARMC9, ANO6, MLXIP, DCAF6, AREG, TRAK1, C5, METTL16, SLC7A5, MAP4K3, VPS35L, PNPT1,
KMT2E, BAIAP2L1, MTDH, PALLD, CYTH1, TTC17, MUSK, KATNBL1, LHFPL2, TMEM117, ARTN, CSGALNACT1, FOXP1, VCL, CNKSR3, ST3GAL1, STIM2, KIAA0319L, TMED10, SAE1, MUC13, VIM, MYO19, LMTK2, FAM222B,
SUPT3H, CERS6, GMDS, JUP, ERMP1, PTGR1, EP400, PPP6R3, ZMIZ1, CDC42SE2, IRS2, RNF38, PLIN4, AZIN1, AMOTL1, PRC1, GEN1, URI1, BCAS3, CCDC57, TMEM39A, PPM1G, ANXA1, DHX32, ANKRD26,
AKR1B10, CKAP5, AHI1, PHGDH, USP54, ARHGAP26, ENOSF1, CACNA1D, RESF1, MEF2A, METAP2, PM20D1, ATP1B3, RAB6A, ARHGAP5, NCOA3, PTPRK, ABLIM1, EML2, RPL18, TMED3, FOXJ3, ASXL1, HERC2, RERE,
MAP1B, SLC25A13, CTCF, FRMD3, THSD7A, LRRFIP2, CUX1, SRRM2, SAMD4A, MKI67, DHDDS, LARP1, MPG, MACROD2, RAP1B, AGAP1, NQO1, EXOC6, PDE8A, PSME4, SLC12A2, GCC2, EEF1D, PPP2CB, MIER1,
SUPT6H, SKIL, TMSB10, NEDD4L, CYTH3, KMT5B, NPLOC4, PIAS1, GPR39, ASH1L, LAMB1, OPHN1, RPS19, SLC2A3, IGFBP4, ICE2, LDHA, EML4, CEP170, ENAH, CHN1, NF1, FHIT, ATOSA, PLA2G4A,
BAZ1A, FOCAD, KNTC1, TPM1, IGF2BP3, RBM5, UBA2, PLCH1, TESC, TPM4, SQSTM1, UBE2K, GAK, MLLT3, SPIDR, GPRIN3, RAPH1, TCF12, KYNU, PAIP2, VPS26C, SLC39A6, ATP6V0A1, INPP4B, BORCS5,
TBCA, ERI3, CP, ARHGEF28, ADGRA3, RBM28, SP3, ETV4, SMYD3, ABCC3, RALGAPB, BRIP1, GGNBP2, RRP12, KIDINS220, STXBP4, NFIB, ZBTB20, MUC5B, PSMD11, RPL13A, CCDC91, IL15, EXT2, EZR,
DNAJC1, USP36, ENSA, WDR12, CTDSPL2, KANTR, RPS7, FAM13B, ZFX, TCEA1, UBE3C, CAPNS1, FLVCR1, TRMU, RTN3, PKP4, BTBD7, PRKD3, ZCCHC7, YIPF4, RABEP1, ABCG2, BRAF, MARK3, PTGS2,
ELOVL5, TM7SF3, SEPTIN6, CASK, PHF21A, PSD3, SCAF11, TFCP2, MPRIP, UBE2E2, ATP2B1, SYT1, EEIG1, MCM9, ZRANB3, SNRNP70, LGR4, FBXL17, WASHC4, GCFC2, PKN2, EPN2, YWHAG, SEC16A, SENP6,
CHD1, SETD5, AKAP12, PATJ, RHPN2, ATP2A2, SEC11A, FAM177A1, CCT5, SYNRG, GPS2, FCGBP, AUP1, FANCA, PDIA4, SMURF2, UGDH, GCLM, FANCL, WWOX, PPP4R3A, MUC5AC, RPL4, PITPNC1, SCAMP2,
TRIP12, SLC35F5, HIP1, UNK, SHANK2, EGFR, IGF1R, MKLN1, NSMCE2, NRG1, RBM39, STK24, CLASP2, RPS11, LGALS12, TRIM33, TNRC6A, IL18, BCL2L1, VKORC1L1, WDR43, DBF4B, UBR5, DCBLD2, DSTN,
TENT4B, MLPH, FN1, WDFY2, SPATA6L, CSNK2A2, SAMD4B, GXYLT1, ARFGEF3, CLMN, WSB1, WIPF2, CPLANE1, GSR, MPZ, STAT3, USPL1, CTSD, AGO2, CCSER2, ZNF280D, LITAF, RAB3GAP2, CNTNAP3B, KIF21A,
RAB1A, GPRC5A, CLIP2, SMCHD1, ADIPOR2, DDX50, HIBADH, SCN9A, ZNF236, FER, ZSWIM7, CANX, GCLC, LIMCH1, FAM168A, USP8, GOLPH3, LPP, TANC1, MAP7, ZNF254, SYBU, RBM6, DAPK1, EPS8
